Organism: Homo sapiens
Source: Harmonizome dataset LINCS L1000 CMAP CRISPR Knockout Consensus Signatures
Set type: gene perturbation
Association: gene-gene associations by differential expression of gene A following perturbation of gene B
Measurement: gene expression by L1000 assay

Increased expression (250):
XIC, MEF2C, NFKBIE, AKAP12, TBX2, DNAJA3, HSPA1A, HOPX, ALDH1A1, POU2AF1, FABP4, DYNLL1, TSPAN13, CASP10, CTSG, TIMP3, ELK3, SCD5, ITGA6, MYH10, CRK, ECM1, SIK1, ZMYND8, KRT23,
MAP7, KRT17, HACD1, ATF3, SPINK2, INPP4B, DUSP5, TNFSF10, ZBTB38, OPHN1, AKR1C2, TGFB1, ZNF281, KLF6, BST2, FN1, CHP1, CD19, LOX, FNDC3B, BRD4, CXCL10, CD74, GNA11, RBMS1,
CD34, AZGP1, LAPTM4B, AKR1C1, MTA1, ELANE, ARHGEF3, TAP1, SERPINB5, DNAJA1, RRP12, CLDN4, LYPD1, AHCYL1, ACTN4, MICALL1, S100A8, JUP, KLK5, SIRT3, PRG2, GNAS, KRT16, DAPK1, MTUS1,
IRF1, SCARB2, GADD45B, TNFSF4, GBP1, ZMAT3, CLC, VAMP8, IGSF3, MMP7, HMOX1, S100A9, HDDC2, ID2, STAB1, RGS1, GPRC5B, CD200, ZMIZ1, CIDEC, ELL2, TNFAIP3, CDC42, HSPG2, ADM,
BTG3, CDA, IL1RN, EIF4G3, HLA-B, WSB1, PHLDA1, GPX3, RETREG1, PTCH1, KRT18, KLF9, PAX5, SETD5, LIMS1, GCNT3, CSRP3, KLK10, ZFP36L1, PPL, AIM2, PIK3R1, CD163, HSPB1, SPRY1,
CD69, AMIGO2, HELZ, GRAMD2B, ZNF91, IKZF1, KANK1, DYNLT1, U2AF1, MERTK, SLPI, BCL2A1, PMM2, VPS37B, SPTBN1, CNTN1, EGR1, TCF4, BTBD3, MMP9, CLU, HSPA5, MAST4, LSM7, CHST11,
PMP22, NXN, ZNF117, STC2, KRT81, UPK1B, PRKCB, ADIPOQ, HPGD, CD79B, JUNB, HNRNPL, TMPRSS11E, IKBKE, ACTN1, RNASE3, FABP7, PFKFB3, CD58, MAN2A1, SPRR1B, S100A12, RIPK4, TNS3, ARHGEF12,
EZR, CKM, C21orf91, IER2, CRYAB, CYB5R2, PLIN1, DAAM1, ABHD4, DNM1L, DDX21, CLEC2B, USP47, CXCL2, IVL, SAT1, RIPK2, ITGA7, TYMS, ELOB, ARPC5L, TNFRSF12A, KAZN, ITPR3, CMTM6,
NEAT1, THOC2, MGAT4B, STAT3, FUCA1, ARHGAP25, LPP, CDC34, SELENOP, DOCK9, GLTP, LMO2, FGFR1, EFNB2, BHLHE41, LAMB3, SLC6A14, AKR1C3, FBXW7, LBH, WT1, MSL1, OLFML2A, PCDH9, CANX,
MTCL1, SLBP, AKR1B10, ELP1, BTN2A1, ATOX1, MPHOSPH8, PIM1, ITGA3, CAVIN1, WDR45B, SCPEP1, SULT1A1, SOWAHC, S100P, ROPN1B, CELP, ZNF611, PNN, HSP90B1, PDLIM3, AGPAT2, HLA-E, CLIP2, MAFF

Decreased expression (250):
RPS4Y1 AOC1 OXA1L ADI1 TMEM176B TMEM176A HMGCS1 PAK1 EIF1AY DPYD ANPEP GATM AOX1 OLFM4 NPTX2 GREB1 TFF1 LEFTY1 CCNB1 KDM5D CD1E SLC47A1 FZD2 GCA ASS1
NMU HOXC10 ALDH2 ZIC1 AGTR1 DEPTOR CXCL14 CD1B ZBTB18 CD302 PBK POLG2 FBP1 BTF3P11 PAPSS2 TFF3 YEATS4 HSPA2 ALDOB SUMO3 CLNS1A NEBL PARM1 USP9Y DEGS1
ACAT1 CHN2 MT1E CTNNAL1 NEFH BEX1 ECI2 VCAM1 CLEC4A EMP2 RCBTB2 FABP1 LGALS4 ESD PTPRO RBM3 ACP3 CXCL12 SLC3A1 EFEMP1 NUP107 SQLE MAP2K6 FGL2 PTP4A2
MMP12 TUBB2B LGR5 MAOA OTULINL PID1 CACNA2D3 COLEC11 NHS DKK4 FCER1A SERPINF1 HSD11B1 SMS UCHL1 ACE2 PENK ADIRF GUCY2C SLC25A13 NINJ2 TMSB15A DDX3Y SCG5 SLC4A4
CD8A TKTL1 SKIC8 ROBO1 DPYS DPYSL2 COCH STC1 CALB1 PRKAR2B HMGB2 MRPL48 RNF167 EHHADH ALCAM RNF41 PDGFRA PTGER4 ZNF22 PTPRD PCOLCE2 XYLT1 NELL2 CNR1 RHOBTB1
DNAJC12 AAMDC OLFM1 FADS1 CYP1B1 MS4A6A EPRS1 CDKN1B PTDSS1 RDH14 MAOB CD7 ZFAND1 FKBP1B PIPOX PPM1B GALC MYCL ACVR2A CCN3 SPATA7 MATN2 RNASE6 IFI30 PHYH
THY1 PPP2R3C RTN1 GPNMB XK TXNDC9 SGPP1 SDCBP PSME1 PAH CYBRD1 THBS1 ARMCX2 SCD ATP11B CLEC10A PCCA MME PDE1A CSTF2T TRIM36 CYP4A11 S100A6 KCNJ15 PNKP
SELENBP1 RNF5 C7 BPHL UBR7 NAT1 NTS GAP43 DDAH1 PAAF1 ACP5 MAD2L1 SORD MAL RARRES1 TPH1 CHGB DPP4 SPOCK1 APEX1 RUBCNL WIF1 EAPP GLCE PAQR3
CASD1 DDX18 EEF1D GMPR2 EIF4E UVRAG CREB3L1 MBIP MIA3 HSD11B2 ACOT9 GPRASP1 PRR16 SYBU SLCO4C1 ANG SLC7A8 LCK PTBP2 BAMBI UQCRB IGFBP5 SPTSSA CEP15 CLCA1
TMEM14B TOX3 SYT1 DNAJC6 ACTA2 MS4A4A SELENOW SDHAF3 IMPDH2 VPS51 DMBT1 GSTT1 VDAC3 NETO2 ADK PDCD4 LAMP3 WASHC4 CAVIN3 HCK RPS5 TSN DHCR24 GPRASP3 PARPBP

Set: APH1B
APH1B gamma secretase subunit. This gene encodes a multi-pass transmembrane protein that is a functional component of the gamma-secretase complex, which also contains presenilin and nicastrin. This protein represents a stabilizing cofactor for the presenilin holoprotein in the complex. The gamma-secretase complex catalyzes the cleavage of integral proteins such as notch receptors and beta-amyloid precursor protein. [provided by RefSeq, Sep 2011] (NCBI Entrez Gene Database, 83464)
Link: https://ncbi.nlm.nih.gov/gene/83464
